Set: thalidomide-266
Species: Homo sapiens
Database: Harmonizome dataset CMAP Signatures of Differentially Expressed Genes for Small Molecules
Set type: small molecule perturbation
Association: gene-small molecule associations by differential expression of gene following small molecule perturbation
Measurement: gene expression by microarray

Increased expression (98):
ABLIM3, ADAP1, ARHGAP19, ARMH3, BAIAP3, BIK, BTD, CACNG4, CBX2, CCHCR1, CDK10, CDK9, CDYL, CHPF2, CHRM4, CLASP2, CPSF1, CTNND2, DGCR2, DHX8, DLEC1, DUS2, E2F1, ERCC1, FAR2,
FGFR2, FKBP8, FNDC3A, FRS2, FSD1, GM2A, GNA11, GTF3C5, H2BC5, HCG9, HSPA4, IFT122, LAMA3, LIAS, LMF1, LRRC23, MBD1, MBNL2, MON1B, MPPE1, MVK, MZF1, NOP16, NRGN, NUP93,
OAZ3, ORAI2, PCDHB3, PGBD5, PITPNA, PLGRKT, POGLUT1, PPARD, PPIL2, PPP2R1B, PRKD3, PRMT7, PYCR3, RASSF7, RBM10, RECQL5, RNF24, RRBP1, RRP12, RSPH6A, RUNX1, SAFB, SAMHD1, SBNO2, SH3BP2,
SLC25A28, SLC4A2, STK11, SURF2, TBL1X, TFE3, TJP3, TMPRSS2, TNK1, TOB2, TPP1, TRAFD1, TTLL4, UBE2O, UBE4B, VAC14, VPS39, VRK3, WDR13, WDR48, YIPF6, ZGPAT, ZNF668

Decreased expression (97):
ADAM30 ADAMTS5 ADAMTS6 AHR APCS APOBEC3C ARAP3 ARSF ARVCF ATXN3L BHMT C3AR1 CACNG2 CD300C CD79A CDKL3 CEBPE CIDEA CLCA1 CLDN7 CLXN COPZ2 CORT COXFA4L2 DIO3
DSE DUSP13B DUSP2 ELAVL4 ENOX1 EYA1 FGFBP1 FHL3 FOLR2 GAL3ST4 GAPDHS GATA1 GJC1 GLDC GPR15 GRM2 HOPX HOXA6 HOXB1 HSPB3 IGFALS IL12RB1 KIR2DL3 KIR2DL5A KLHL3
KLRK1 KRT37 KRT75 KRT85 LINC00339 LINC00474 LINC01558 LOC145678 MAGEB2 MAGEC1 MT4 NMNAT2 NOTCH4 NPY4R ODAD2 OR2C1 OR2F1 PACS1 PALM PDP1 PNOC PPP1R17 PRDM14 RASIP1 RHOF
RNF185 RPS2P45 RPS4Y1 SAG SCNN1G SEMA6B SH3BP1 SMO STAB2 STARD8 SULT4A1 TIMM10 TMEM176A USP20 USP29 UTP11 VENTX VSIG4 ZFR2 ZNF280A ZNF286A ZNF573
